LJP006 MDAMB231 24H-AZD-5438-0.37
Homo sapiens, Enrichr library LINCS L1000 Chem Pert

Set type: genes differentially expressed after treatment with a drug or compound
Resource: https://clue.io/

Up-regulated or higher (36):
SQLE, SCD, RDH11, MINDY1, TBX3, RNF144A, DYNLT3, PGK1, PRAME, PPP1R7, VLDLR, CXCL8, KDM3A, EXOSC4, OBSL1, FADS1, SLC2A1, VEGFA, ACLY, H2BC12, P4HA2, ALOX5AP, RNASE4, ETFB, BEX1,
DHCR24, NDRG1, SOX4, TUBB2A, ENO2, UBE2G2, DHRS2, PTGS2, H2BC12L, PALLD, AKR1B10

Down-regulated or lower (34):
HSD17B2, CLDN3, GNG11, OXTR, CRIM1, CD200, IGF1R, MYLK, NIBAN1, CENPU, MMP1, HMGA1, CDK14, MEF2C, STOM, CTBP2, UGCG, SCGB1D2, KRT17, HMG20B, FST, MME, SOX9, KCNS3, FSTL1,
PTCH1, TCF4, TMEM50A, GADD45B, FLRT2, APOBEC3B, SCGB2A2, FERMT2, SRGN
